Set: LJP007 A549 24H-SB-525334-1.11
Species: Homo sapiens
Database: Enrichr library LINCS L1000 Chem Pert
Set type: genes differentially expressed after treatment with a drug or compound
Resource: https://clue.io/

Up-regulated or higher (9):
CA1, CCL5, HBB, HBD, LTF, NRIP1, PLPP3, S100A8, SLC4A1

Down-regulated or lower (4):
- CFLAR (CASP8 and FADD like apoptosis regulator)
- MXRA5 (matrix remodeling associated 5)
- PDCD4 (programmed cell death 4)
- TM4SF1 (transmembrane 4 L six family member 1)
